Organism: Homo sapiens
Source: Harmonizome dataset LINCS L1000 CMAP Chemical Perturbation Consensus Signatures
Set type: small molecule perturbation
Association: gene-small molecule associations by differential expression of gene following small molecule perturbation
Measurement: gene expression by L1000 assay

Increased expression (1):
- PARP2 (poly(ADP-ribose) polymerase 2)

Gene list: SA-1473405
